Set: BRD-K43050752
Species: Homo sapiens
Database: Harmonizome dataset LINCS L1000 CMAP Chemical Perturbation Consensus Signatures
Set type: small molecule perturbation
Association: gene-small molecule associations by differential expression of gene following small molecule perturbation
Measurement: gene expression by L1000 assay

Increased expression (31):
- MCOLN1 (mucolipin TRP cation channel 1)
- CYP1A1 (cytochrome P450 family 1 subfamily A member 1)
- RNH1 (ribonuclease/angiogenin inhibitor 1)
- ARPP19 (cAMP regulated phosphoprotein 19)
- RTN2 (reticulon 2)
- LRRC8E (leucine rich repeat containing 8 VRAC subunit E)
- TNFSF9 (TNF superfamily member 9)
- IRF9 (interferon regulatory factor 9)
- ZFYVE16 (zinc finger FYVE-type containing 16)
- CYB5R2 (cytochrome b5 reductase 2)
- KIF5B (kinesin family member 5B)
- HHAT (hedgehog acyltransferase)
- CYB5R1 (cytochrome b5 reductase 1)
- EYA2 (EYA transcriptional coactivator and phosphatase 2)
- XIC (X chromosome inactivation center)
- AGTR2 (angiotensin II receptor type 2)
- ATP2A2 (ATPase sarcoplasmic/endoplasmic reticulum Ca2+ transporting 2)
- ZNF467 (zinc finger protein 467)
- PLCB1 (phospholipase C beta 1)
- TBC1D8 (TBC1 domain family member 8)
- RNF13 (ring finger protein 13)
- RRH (retinal pigment epithelium-derived rhodopsin homolog)
- CYP4B1 (cytochrome P450 family 4 subfamily B member 1)
- SIGIRR (single Ig and TIR domain containing)
- LPXN (leupaxin)
- ZSWIM8 (zinc finger SWIM-type containing 8)
- HGD (homogentisate 1,2-dioxygenase)
- TP63 (tumor protein p63)
- FGFR4 (fibroblast growth factor receptor 4)
- YWHAB (tyrosine 3-monooxygenase/tryptophan 5-monooxygenase activation protein beta)
- APOBEC3B (apolipoprotein B mRNA editing enzyme catalytic subunit 3B)

Decreased expression (49):
HSD17B10, APBB2, PLK1, PLCB3, PSMF1, PRDX4, SHB, RPS4Y1, MT1H, DERA, CDC20, TFF2, PRSS3, SOX9, PKP2, CELA2A, IL22RA1, GARNL3, CRCT1, GABRA3, ZNRF4, RPA3, PLIN1, MT1X, BRINP2,
TMEM186, MT1HL1, ATP4B, MRPS2, NKX2-2, DEFA6, LIPF, MAML3, PNLIP, MT2A, DARS2, MUC6, TEX13A, ADRA1D, ATP10B, SOX21, MPL, IREB2, RFXAP, CPA1, CUZD1, EPB41L4B, PRSS50, MGAT5
